Organism: Homo sapiens
Source: Enrichr library LINCS L1000 Chem Pert
Set type: genes differentially expressed after treatment with a drug or compound
Resource: https://clue.io/

Up-regulated or higher (113):
ACTL8, ADCK2, ADCY2, ADH5, AK2, ALDH6A1, AMACR, APOE, ARHGAP28, ARID1A, ARL2BP, ASPH, ASRGL1, ATAD2, ATP2A3, B9D2, BATF, BCAT1, BCAT2, BCR, BHLHE40, BTF3P11, C2CD5, C5, CA12,
CACYBP, CBFA2T2, CCDC144A, CCDC33, CCDC40, CCL25, CCL5, CD3E, CDC40, CDHR1, CENPM, CEP76, CEP85, CHRDL1, CHRNA9, CIB2, CIZ1, CLCN7, CLPX, CLTA, CNTN1, COL1A1, COQ8A, CPD, CR2,
CRISP1, CRYGA, CRYGB, CRYGC, CTF1, DCC, DCP1A, DCPS, DENR, DEPDC1, DHRS2, DLEC1, DLGAP1, DLGAP4, DNAI2, DOCK6, DPM2, DSG2, EDA, EP400, EPN2, EPOR, ERLIN1, ESR1, ETS2,
FBXL6, FDFT1, GAR1, GDI2, GFAP, GNB5, GNG5, GRM5, GULP1, GYPA, IFNA2, IL22RA1, JUN, LDB3, LINC00574, MAIP1, MMP1, MNAT1, MSH6, MVB12B, NAXD, NOTCH1, PLS1, PODNL1, POU5F1P4,
PPIL2, PRX, PTGER4, RAC2, RASGRF1, REEP5, SLC27A3, SNCA, STX1A, TFDP1, THAP1, TLCD3A, WDR26

Down-regulated or lower (52):
- PPP1R7 (protein phosphatase 1 regulatory subunit 7)
- FZD7 (frizzled class receptor 7)
- PLEKHH3 (pleckstrin homology, MyTH4 and FERM domain containing H3)
- NOP16 (NOP16 nucleolar protein)
- FERMT2 (FERM domain containing kindlin 2)
- KCND3 (potassium voltage-gated channel subfamily D member 3)
- AMPH (amphiphysin)
- NPBWR2 (neuropeptides B and W receptor 2)
- HUS1 (HUS1 checkpoint clamp component)
- TANC2 (tetratricopeptide repeat, ankyrin repeat and coiled-coil containing 2)
- NRIP3 (nuclear receptor interacting protein 3)
- LIMCH1 (LIM and calponin homology domains 1)
- HAVCR1 (hepatitis A virus cellular receptor 1)
- PVR (PVR cell adhesion molecule)
- PRR5 (proline rich 5)
- INPP5D (inositol polyphosphate-5-phosphatase D)
- PGAM1 (phosphoglycerate mutase 1)
- EPS8 (EGFR pathway substrate 8, signaling adaptor)
- BLCAP (BLCAP apoptosis inducing factor)
- HFE (homeostatic iron regulator)
- PPID (peptidylprolyl isomerase D)
- ABCE1 (ATP binding cassette subfamily E member 1)
- CYB5R2 (cytochrome b5 reductase 2)
- PAH (phenylalanine hydroxylase)
- BRD3OS (BRD3 opposite strand)
- TBC1D1 (TBC1 domain family member 1)
- ITPR1 (inositol 1,4,5-trisphosphate receptor type 1)
- TGM1 (transglutaminase 1)
- MSX1 (msh homeobox 1)
- GLB1L (galactosidase beta 1 like)
- INTS9 (integrator complex subunit 9)
- ADA (adenosine deaminase)
- GRK4 (G protein-coupled receptor kinase 4)
- LRPAP1 (LDL receptor related protein associated protein 1)
- ZNF862 (zinc finger protein 862)
- IQCH (IQ motif containing H)
- TALDO1 (transaldolase 1)
- JAG1 (jagged canonical Notch ligand 1)
- NTRK2 (neurotrophic receptor tyrosine kinase 2)
- LOC100508797
- DYNLL1 (dynein light chain LC8-type 1)
- HTR3A (5-hydroxytryptamine receptor 3A)
- CDK1 (cyclin dependent kinase 1)
- WASHC3 (WASH complex subunit 3)
- DTNA (dystrobrevin alpha)
- ATP2A3 (ATPase sarcoplasmic/endoplasmic reticulum Ca2+ transporting 3)
- ZFAND5 (zinc finger AN1-type containing 5)
- GABPB1 (GA binding protein transcription factor subunit beta 1)
- ABCA1 (ATP binding cassette subfamily A member 1)
- SNHG20 (small nucleolar RNA host gene 20)
- SMYD3 (SET and MYND domain containing 3)
- ZNF10 (zinc finger protein 10)

Set: CPC006 HCT116 6H-dl-pdmp-64.0
